Ipatasertib_SNU-1
Homo sapiens, Harmonizome dataset Tahoe Therapeutics Tahoe 100M Perturbation Atlas

Ipatasertib perturbation in SNU-1 cell line (Tahoe Therapeutics)

Set type: drug perturbation
Association: gene-drug perturbation associations by differential expression of gene following drug perturbation
Measurement: gene expression by RNA-seq

Increased expression (100):
- PDE4D (phosphodiesterase 4D)
- SSBP2 (single stranded DNA binding protein 2)
- HDAC9 (histone deacetylase 9)
- RBMS3 (RNA binding motif single stranded interacting protein 3)
- EML4 (EMAP like 4)
- MACROD2 (mono-ADP ribosylhydrolase 2)
- CREB5 (cAMP responsive element binding protein 5)
- RPS12 (ribosomal protein S12)
- SPATS2L (spermatogenesis associated serine rich 2 like)
- PDE4B (phosphodiesterase 4B)
- PDGFC (platelet derived growth factor C)
- FOXP1 (forkhead box P1)
- EGFR (epidermal growth factor receptor)
- RPS6 (ribosomal protein S6)
- RPS8 (ribosomal protein S8)
- SCD (stearoyl-CoA desaturase)
- ENOX1 (ecto-NOX disulfide-thiol exchanger 1)
- EXT1 (exostosin glycosyltransferase 1)
- AHCYL2 (adenosylhomocysteinase like 2)
- TJP1 (tight junction protein 1)
- SMYD3 (SET and MYND domain containing 3)
- RPL9 (ribosomal protein L9)
- EEF2 (eukaryotic translation elongation factor 2)
- RPL31 (ribosomal protein L31)
- RPL5 (ribosomal protein L5)
- NFAT5 (nuclear factor of activated T cells 5)
- ZNF608 (zinc finger protein 608)
- BACH2 (BACH transcriptional regulator 2)
- RPS3 (ribosomal protein S3)
- EFNA5 (ephrin A5)
- RPL37A (ribosomal protein L37a)
- RPS6KA3 (ribosomal protein S6 kinase A3)
- SAMD4A (sterile alpha motif domain containing 4A)
- LPP (LIM domain containing preferred translocation partner in lipoma)
- ARID5B (AT-rich interaction domain 5B)
- RPS25 (ribosomal protein S25)
- MBNL1 (muscleblind like splicing regulator 1)
- MBD5 (methyl-CpG binding domain protein 5)
- PABPC1 (poly(A) binding protein cytoplasmic 1)
- RPL13A (ribosomal protein L13a)
- DSCAM (DS cell adhesion molecule)
- NFIA (nuclear factor I A)
- SPTAN1 (spectrin alpha, non-erythrocytic 1)
- PLCE1 (phospholipase C epsilon 1)
- TXNRD1 (thioredoxin reductase 1)
- ZNF292 (zinc finger protein 292)
- TNPO1 (transportin 1)
- BPTF (bromodomain PHD finger transcription factor)
- RPS29 (ribosomal protein S29)
- CLASP2 (cytoplasmic linker associated protein 2)
- FBXL17 (F-box and leucine rich repeat protein 17)
- RAB27B (RAB27B, member RAS oncogene family)
- TRERF1 (transcriptional regulating factor 1)
- TBL1XR1 (TBL1X/Y related 1)
- LONRF2 (LON peptidase N-terminal domain and ring finger 2)
- BBS9 (Bardet-Biedl syndrome 9)
- RPS13 (ribosomal protein S13)
- MBNL2 (muscleblind like splicing regulator 2)
- IMMP2L (inner mitochondrial membrane peptidase subunit 2)
- RPLP2 (ribosomal protein lateral stalk subunit P2)
- TPT1 (tumor protein, translationally-controlled 1)
- RPLP1 (ribosomal protein lateral stalk subunit P1)
- RPL36 (ribosomal protein L36)
- ZBTB20 (zinc finger and BTB domain containing 20)
- RTN4 (reticulon 4)
- PRUNE2 (prune homolog 2 with BCH domain)
- YAP1 (Yes1 associated transcriptional regulator)
- ANK2 (ankyrin 2)
- TBC1D5 (TBC1 domain family member 5)
- AKAP9 (A-kinase anchoring protein 9)
- RPL26 (ribosomal protein L26)
- MLLT10 (MLLT10 histone lysine methyltransferase DOT1L cofactor)
- FMN1 (formin 1)
- PYGB (glycogen phosphorylase B)
- RBM25 (RNA binding motif protein 25)
- OSBPL1A (oxysterol binding protein like 1A)
- ARL15 (ARF like GTPase 15)
- RPL7A (ribosomal protein L7a)
- JMJD1C (jumonji domain containing 1C)
- RPS2 (ribosomal protein S2)
- PPP2R2A (protein phosphatase 2 regulatory subunit Balpha)
- CLIP2 (CAP-Gly domain containing linker protein 2)
- ITSN1 (intersectin 1)
- IARS1 (isoleucyl-tRNA synthetase 1)
- SSH2 (slingshot protein phosphatase 2)
- RPL11 (ribosomal protein L11)
- XKR6 (XK related 6)
- RPL37 (ribosomal protein L37)
- RPS27 (ribosomal protein S27)
- MED13L (mediator complex subunit 13L)
- TNRC6A (trinucleotide repeat containing adaptor 6A)
- ITFG1 (integrin alpha FG-GAP repeat containing 1)
- SFTPA2 (surfactant protein A2)
- RPL30 (ribosomal protein L30)
- FTL (ferritin light chain)
- PDE10A (phosphodiesterase 10A)
- RYK (receptor like tyrosine kinase)
- TRAK1 (trafficking kinesin protein 1)
- ITGB1 (integrin subunit beta 1)
- CYP51A1 (cytochrome P450 family 51 subfamily A member 1)

Decreased expression (100):
- PTMA (prothymosin alpha)
- GAPDH (glyceraldehyde-3-phosphate dehydrogenase)
- HSP90B1 (heat shock protein 90 beta family member 1)
- AHNAK (AHNAK nucleoprotein)
- B3GALT1 (beta-1,3-galactosyltransferase 1)
- HSPA5 (heat shock protein family A (Hsp70) member 5)
- BMP10 (bone morphogenetic protein 10)
- TMSB4X (thymosin beta 4 X-linked)
- DLG1 (discs large MAGUK scaffold protein 1)
- MKI67 (marker of proliferation Ki-67)
- CACNB4 (calcium voltage-gated channel auxiliary subunit beta 4)
- VCL (vinculin)
- STAT1 (signal transducer and activator of transcription 1)
- CENPF (centromere protein F)
- EBNA1BP2 (EBNA1 binding protein 2)
- HJURP (Holliday junction recognition protein)
- SMNDC1 (survival motor neuron domain containing 1)
- PKM (pyruvate kinase M1/2)
- HNRNPA2B1 (heterogeneous nuclear ribonucleoprotein A2/B1)
- ECT2 (epithelial cell transforming 2)
- CAMTA1 (calmodulin binding transcription activator 1)
- NAV2 (neuron navigator 2)
- TOP2A (DNA topoisomerase II alpha)
- ADAM10 (ADAM metallopeptidase domain 10)
- ERO1A (endoplasmic reticulum oxidoreductase 1 alpha)
- TTC28 (tetratricopeptide repeat domain 28)
- LOC112694756 (uncharaterized LOC112694756)
- CALM2 (calmodulin 2)
- BMP2K (BMP2 inducible kinase)
- ZEB1 (zinc finger E-box binding homeobox 1)
- CENPE (centromere protein E)
- EIF4A2 (eukaryotic translation initiation factor 4A2)
- PGK1 (phosphoglycerate kinase 1)
- TM4SF1 (transmembrane 4 L six family member 1)
- TNFRSF11B (TNF receptor superfamily member 11b)
- HDLBP (high density lipoprotein binding protein)
- SMC4 (structural maintenance of chromosomes 4)
- MYO5C (myosin VC)
- UNC13A (unc-13 homolog A)
- SLC5A3 (solute carrier family 5 member 3)
- ASPM (assembly factor for spindle microtubules)
- SP100 (SP100 nuclear body protein)
- ASCC3 (activating signal cointegrator 1 complex subunit 3)
- ANLN (anillin, actin binding protein)
- LDHA (lactate dehydrogenase A)
- RRM2 (ribonucleotide reductase regulatory subunit M2)
- NPM1 (nucleophosmin 1)
- FER1L6 (fer-1 like family member 6)
- EZR (ezrin)
- EIF2AK2 (eukaryotic translation initiation factor 2 alpha kinase 2)
- PARP14 (poly(ADP-ribose) polymerase family member 14)
- MYL12B (myosin light chain 12B)
- CANX (calnexin)
- GNPDA1 (glucosamine-6-phosphate deaminase 1)
- ZNF217 (zinc finger protein 217)
- RFC3 (replication factor C subunit 3)
- RIGI (RNA sensor RIG-I)
- HSPH1 (heat shock protein family H (Hsp110) member 1)
- NUCKS1 (nuclear casein kinase and cyclin dependent kinase substrate 1)
- CYB5B (cytochrome b5 type B)
- DDX17 (DEAD-box helicase 17)
- HMGB1 (high mobility group box 1)
- TPX2 (TPX2 microtubule nucleation factor)
- PFN1 (profilin 1)
- CAMKMT (calmodulin-lysine N-methyltransferase)
- CSE1L (chromosome segregation 1 like)
- ENO1 (enolase 1)
- SERPINB1 (serpin family B member 1)
- KDM4B (lysine demethylase 4B)
- RRBP1 (ribosome binding protein 1)
- S100A4 (S100 calcium binding protein A4)
- NSD2 (nuclear receptor binding SET domain protein 2)
- FUS (FUS DNA/RNA binding protein)
- UBR5 (ubiquitin protein ligase E3 component n-recognin 5)
- TUBA1B (tubulin alpha 1b)
- CLTC (clathrin heavy chain)
- RAD21 (RAD21 cohesin complex component)
- DENND1A (DENN domain containing 1A)
- FAM91A1 (family with sequence similarity 91 member A1)
- SETX (senataxin)
- YBX1 (Y-box binding protein 1)
- CKAP5 (cytoskeleton associated protein 5)
- TUBB (tubulin beta class I)
- TAS2R14 (taste 2 receptor member 14)
- ARL6IP1 (ARL6 interacting reticulophagy regulator 1)
- TUBB4B (tubulin beta 4B class IVb)
- MTHFD1L (methylenetetrahydrofolate dehydrogenase (NADP+ dependent) 1 like)
- RBPJ (recombination signal binding protein for immunoglobulin kappa J region)
- POTEF (POTE ankyrin domain family member F)
- NUSAP1 (nucleolar and spindle associated protein 1)
- PTGES3 (prostaglandin E synthase 3)
- NBEA (neurobeachin)
- H1-4 (H1.4 linker histone, cluster member)
- HNRNPU (heterogeneous nuclear ribonucleoprotein U)
- BCOR (BCL6 corepressor)
- DNAJA1 (DnaJ heat shock protein family (Hsp40) member A1)
- BNIP3 (BCL2 interacting protein 3)
- NEBL (nebulette)
- PTMS (parathymosin)
- PLXNA2 (plexin A2)
